Set: Sulindac-132 mg/kg in Corn Oil-Rat-Heart-5d
Species: Rattus norvegicus
Database: Enrichr library DrugMatrix
Set type: genes differentially expressed in rat or human cells and tissues after a compound
Resource: https://ntp.niehs.nih.gov/drugmatrix/

Up-regulated or higher (272):
Abcb10, Abcc1, Acaa2, Acadl, Acss2, Adam15, Afg3l2, Ak3, Alas2, Alox15, Alox5ap, Alpk3, Ankmy2, Anp32a, Anp32e, Anxa1, Ap2m1, Apoe, Arhgdib, Atp5f1a, Atp6ap2, Atp6v0b, Bag3, Bfar, Btf3,
Bud31, Bzw1, Bzw2, C1qa, C1qb, C1qc, Calm2, Calm3, Carhsp1, Cblb, Ccl6, Ccng1, Cd14, Cd36, Cd53, Cd63, Cdc42, Cdipt, Cdk19, Cdkn1a, Cdo1, Cebpd, Ciapin1, Clic2, Clic5,
Clpx, Clu, Cnppd1, Col4a1, Cox6a2, Cp, Cpd, Cpeb4, Cpne8, Cpt1b, Cr1l, Crat, Creg1, Crem, Csrp3, Ctss, Cyp4b1, Dab2ip, Dcn, Ddc, Ddx24, Decr1, Depp1, Eef1b2, Eif4a1,
Eif4ebp1, Emc3, Enc1, Entrep1, Esam, Etf1, Fabp4, Fam107a, Fbl, Fgl2, Fhl1, Fkbp5, Fndc3b, Fos, G3bp2, Gda, Gfpt2, Glod5, Glul, Gmfg, Gpc1, Gpihbp1, Gstm1, Gyg1, Hadhb,
Herpud1, Hipk1, Hipk2, Hltf, Hmox1, Hprt1, Hspa8, Hspb6, Hspb7, Htra3, Id1, Ifngr1, Itm2c, Ivns1abp, Junb, Kank1, Kansl2, Kcna2, Kcnk3, Klc1, Klf4, Klf6, Klf9, Klhl41, Lamp2,
Lcn2, Lgals3, Lgalsl, LOC120101643, LOC498277, Lrg1, Lrp1, Lyz2, Maf1, Map1a, Mat2b, Mgp, Mgst1, Mpp1, Mylk3, Myot, Mypn, Napa, Ndrg1, Ndrg4, Nek7, Nlgn2, Nol3, Npm1, Npy,
Nqo1, Nr0b2, Nudt4, Oas1k, Osgin1, Parm1, Pbld1, Pccb, Pde4dip, Pdk4, Pdlim1, Pdlim3, Pdlim5, Pecr, Penk, Pgam1, Phospho1, Plac8, Pnpla2, Pnrc1, Popdc2, Ppp1cb, Ppp1r12c, Ppp2ca, Ppp3r1,
Ppp4r1, Prepl, Prph, Psmd12, Psme4, Rab11b, Rab11fip5, Rbbp7, Rbm3, Rd3l, Reg3g, Retsat, Rexo2, RGD1561181, Rhoa, Rhot1, Rnase4, Rnf10, Rock2, Rpl10a, Rpl12, Rpl23, Rpl39, Rpl6, Rps10,
Rps15, Rps17, Rps19, Rps20, Rps3a, Rps6, Rps8, Rrad, Rsad2, Rtl8a, Rtn4, S100a4, S100a9, Sec31a, Serpina3n, Serping1, Sesn1, Slc25a20, Slc25a4, Slc3a2, Slc4a1ap, Slpi, Sod1, Sod2, Sorbs1,
Xdh, Spsb1, Sptbn1, Srrm2, Srsf5, Srxn1, Stard7, Stat3, Stmp1, Sult1a1, Swi5, Tceal9, Tmed10, Tmed9, Tmem256, Tns1, Tob2, Top1, Tor1aip1, Tpd52l1, Tpm2, Tprg1l, Tpt1, Trim28, Trim72,
Tsc22d1, Tsen34, Tspan3, Tubb4b, Txn1, Txndc12, Txnip, Tyrobp, Ube2b, Ubr4, Ucp2, Use1, Usp2, Vim, Wbp1l, Wbp2, Xirp1, Ybx1, Ybx3, Ypel3, Zfp36, Zfp36l2

Down-regulated or lower (328):
Abi3bp, Acadm, Acads, Acadvl, Ackr3, Acot13, Acsl1, Acta1, Acta2, Actn2, Acy1, Adamtsl4, Adora3, Adprhl1, Aifm1, Akr1b1, Akt1, Akt2, Alas1, Aldh6a1, Aoc3, Apln, Apoo, Araf, Arf4,
Arhgap21, Arid2, Atf3, Atp1b1, Atp5f1c, Atp5f1d, Atp5mc1, Atp5mc2, Atp5pb, Atp5po, Bckdhb, Bola3, Bpnt1, Bsg, Btg2, C1qbp, C20h6orf136, Card19, Casq2, Cav1, Cav3, Cavin2, Ccdc141, Ccdc80, Ccn2,
Cd74, Cdv3l1, Chchd3, Chordc1, Chpt1, Churc1, Ckm, Cmbl, Coa5, Col14a1, Col4a5, Col5a1, Col5a3, Col6a1, Col6a3, Cops9, Coq10a, Coq3, Coq7, Cox10, Cox14, Cox5a, Cox7b, Cox8b, Cryab,
Cs, Ctbp1, Ctnnal1, Cxxc5, Cyb5b, Cycs, Dennd2b, Dhrs11, Dhrs7c, Dlat, Dnaja2, Dnajc15, Dnpep, Doc2g, Dusp3, Dyrk2, Echs1, Eef2, Egln3, Ehd1, Ehd2, Ehd4, Eif2b4, Eln, Ephx2,
Fahd2a, Fam111a, Fblim1, Fbxw5, Fh, Fhl2, Fitm1, Fmc1, Fth1, Fuom, G0s2, Gask1b, Gfm1, Grpel1, Habp4, Hacd1, Hadh, Hcfc1r1, Hddc3, Hdip1, Hhatl, Hikeshi, Hmga2, Hopx, Hrc,
Hspa5, Hspe1, Ibsp, Idh3a, Igfbp5, Immt, Iqsec2, Itgb1bp2, Kdelr2, Kgd4, Kmt2b, Lage3, Lamb1, Lamtor1, Lamtor2, Ldha, Ldhal1, Ldhb, Lias, Lix1l, Lmod2, LOC690109, Loxl1, Lrpprc, Ltap1,
Ltbp4, Luc7l2, Lum, Macrod1, Mag, Marchf6, Mcee, Mcrip2, Mdh1, Mdh2, Me3, Mfap5, Mfn2, Micos10, Miga2, Mims1, Mlip, Mmp15, Mpc1, Mpnd, Mrpl11, Mrpl17, Mrpl28, Mrpl45, Mrps14,
Mrps16, Mrps23, Mrps24, Mrps28, Mrps30, Mrps31, Mrps35, Mrps9, Mtch2, Mtm1, Mtx2, Myadm, Mybpc3, Myh9, Myl3, Nap1l4, Ndufa10l1, Ndufa3, Ndufa5, Ndufaf3, Ndufaf8, Ndufb10, Ndufb5, Ndufb7, Ndufb8,
Ndufs2, Ndufs7, Ndufv2, Nexn, Nid2, Nme2, Nptxr, Nrep, Oas1b, Obscn, Pabir1, Pacc1, Pacsin2, Pcca, Pcolce, Pcsk6, Pdk1, Pdp1, Pgk1, Phb2, Phldb1, Pitpnb, Pkdcc, Pklr, Pkp2,
Pla2g5, Plaat3, Plec, Plpp7, Plxnd1, Pmm2, Podxl, Pole4, Ppa1, Ppargc1a, Ppif, Ppp1r14c, Prkar1a, Psma4, Psme1, Ptcd3, Ptgr2, Pxdn, Pxmp2, Rab3a, Rangrf, Rbm10, Rbpms, Rbpms2, RGD1565889,
Rnpep, RT1-Da, Rtn2, S100a16, Samm50, Sar1b, Sdcbp, Sdhb, Sdhd, Selenof, Selenop, Selenow, Septin2, Serbp1, Sert1, Sh3bgr, Sirt5, Slain2, Slc12a7, Slc25a3, Slc38a2, Slco2b1, Smad5, Smim7, Smpd1,
Smyd2, Snrnp27, Sparc, Spink8, Spop, St3gal6, Stmn1, Sub1, Suclg1, Tacr1, Tagln2, Tbca, Tfrc, Tigar, Timm10, Timm17a, Timm21, Timm23, Tle5, Tmem126a, Tmem134, Tmem14c, Tmem222, Tmem41a, Tmem65,
Tmem82, Tmod1, Tnfsf12, Tnni3, Tnni3k, Tpm1, Tpm4, Tppp3, Trak1, Trak2, Trap1, Trim35, Tsc22d4, Ttn, Uap1l1, Ugp2, Unc119, Uqcc1, Uqcc2, Uqcrc2, Uqcrh, Vdac2, Vdac3, Vegfa, Vegfb,
Wdr1, Wdr83os, Zeb1
